rosiglitazone mus musculus gpl8321 gds4021 chdir
Mus musculus, Enrichr library Drug Perturbations from GEO 2014

Study: GDS4021
Set type: genes differentially expressed after treatment with a drug or compound
Resource: http://www.ncbi.nlm.nih.gov/geo/

Up-regulated or higher (1092):
1200016E24RIK, 1435789_X_AT, 1438152_AT, 1600014C10Rik, 1810021B22Rik, 2010003K11Rik, 2310061I04Rik, 6720475J19Rik, 9130401M01Rik, A530016L24Rik, Aadac, Abcd2, Abcd3, Abcf1, Abcg1, Abhd12, Abhd15, Abhd5, Abl1, Ablim1, Acaa1a, Acaa2, Acacb, Acad11, Acadl,
Acadm, Acads, Acadvl, Acat1, Acat3, Acer2, Aco1, Aco2, Acot13, Acot2, Acot3, Acot4, Acot7, Acot8, Acox1, Acp1, Acp6, Acsf3, Acsl1, Actr6, Adh1, Adig, Adipor2, Adissp, Adrb1,
Adtrp, Aff4, Afg3l2, Agpat3, Aif1l, Ak2, Ak3, Ak4, Akap1, Akr1b1, Akr1b8, Alas1, Aldh1a7, Aldh9a1, Aldoa, Aldoc, Amotl2, Ampd3, Angptl4, Anp32a, Anxa2, Anxa5, Ap1g1, Ap5s1, Apex1,
Apex2, Aplp2, Apmap, Aqp7, Por, Arfrp1, Arhgap5, Arhgef12, Arl4a, Arl6ip1, Arl6ip5, Arl8b, Armc1, Arrb1, Arxes1, Arxes2, Asf1b, Aspa, Atad3a, Atg101, Atg12, Atl3, Atox1, Atp11b, Atp13a3,
Atp5f1a, Atp5f1c, Atp5f1d, Atp5f1e, Atp5mc1, Atp5me, Atp5mf, Atp5mj, Atp5mk, Atp5pb, Atp5pd, Atp5po, Atp6v0b, Atp6v1c1, Atp6v1d, Atp6v1e1, Atpaf2, Atxn10, Atxn2, B3galt2, B4galt6, Bag2, Banf1, BC003965, BC024137,
BC031181, BC090627, Bcap31, Bcar3, Bckdhb, Bckdk, Bcl2l13, Bkgd, Bloc1s4, Blvrb, Bmal1, Bnip3, Bnip3l, Bola2, Brca1, Bsg, Bud31, Bysl, Bzw1, C1qbp, C1qtnf12, C9orf72, Ca13, Ca2, Ca4,
Ca5b, Casp8, Cat, Cavin1, Cavin2, Cbr1, Cbr4, Ccdc142, Ccl11, Ccng2, Cd164, Cd59a, Cda, Cdc20, Cdc25a, Cdc34, Cdk5rap1, Cebpb, Cela1, Celf2, Cenpv, Cers4, Ces1d, Ces1f, Cflar,
Chchd3, Chchd4, Chchd6, Chkb, Chp1, Chpt1, Chst1, Ciao1, Ciao2a, Ciao3, Ciapin1, Cib2, Cidea, Cidec, Cipc, Cisd1, Cited1, Cks2, Cldn23, Clp1, Clpp, Clpx, Clstn3, Cluh, Clybl,
Cmbl, Cmc2, Cmpk1, Cnbp, Cnih4, Cnn3, Coa3, Coa7, Col16a1, Col5a3, Comt, Comtd1, Cops5, Coq5, Coq6, Coq7, Coq9, Cox17, Cox19, Cox5a, Cox5b, Cox6b1, Cox6b2, Cox7a1, Cox7a2,
Cox7a2l, Cox8a, Cox8b, Coxfa4, Cpeb4, Cpt2, Crat, Crtac1, Cs, Csnk1d, Cstb, Ctf1, Cyb5b, Cyb5r4, Cyc1, Cyp2c70, Cyp4b1, Dbi, Dbt, Dctn5, Ddhd2, Ddx24, Ddx47, Decr1, Derl1,
Dgat1, Dhcr7, Dhrs3, Dhrs4, Dhrs7b, Dhx32, Dipk1b, Dipk2a, Dlat, Dlc1, Dlst, Dmkn, Dnaja2, Dnaja3, Dnajb13, Dnajb9, Dnajc11, Dnajc15, Dnajc19, Dnajc24, Dock8, Drg2, Dtx2, Dusp10, Dusp11,
Dusp16, Dusp3, Dynlt1a, E430024C06RIK, Ecd, Ech1, Echdc1, Echs1, Eci1, Eci2, Ecsit, Eeig1, Efr3a, Egln1, Egln3, Ehhadh, Eif2b1, Eif4ebp1, Elavl1, Elof1, Elovl3, Elovl4, Elp3, Elp5, Emc6,
Emc9, Endog, Eno1b, Entpd5, Eny2, Epb41l2, Epb41l4b, Ephx2, Eral1, Ermp1, Ero1a, Esrra, Etfa, Etfb, Etfdh, Etfrf1, Etv3, Exoc6, Exosc10, Ezr, F11r, Fabp3, Fabp4, Fabp5, Fads3,
Fah, Fam107b, Fam117a, Fam162a, Fam20c, Fam32a, Farsb, Fastk, Fastkd1, Fastkd2, Fbxo28, Fbxo33, Fbxo8, Fbxw8, Fdx1, Fen1, Ffar2, Fgf21, Fgfrl1, Fh1, Fhip1b, Fhl1, Fkbp8, Flad1, Fmc1,
Fosl1, Foxo1, Ftl1, Fuom, Fzd8, G3bp2, Gabarapl1, Gadd45b, Galm, Gapdh, Gatad1, Gbe1, Gbp6, Gcnt2, Gdf15, Gfer, Gfm2, Ghitm, Gk, Glrx2, Glul, Glyat, Cycs, Gm10221, Gm16409,
Gm2606, Gm9790, Gmfb, Gnai1, Gng2, Gosr2, Got1, Gpcpd1, Gpd1, Gpd2, Gpi1, Gpr146, Gpr15lg, Gprc5b, Grhpr, Grin3b, Grpel1, Grsf1, Gsdme, Gtsf1l, Gucd1, Gsr, Gyg1, Gys1, Gys2,
H2-Q10, H2-T11-ps, Hacd1, Hadh, Hadha, Hadhb, Hbegf, Hcar2, Hccs, Hcfc1r1, Hes5, Hibadh, Hibch, Higd1a, Hilpda, Hipk2, Hmbs, Hmgb3, Hmgcs1, Hmox1, Hoxb8, Hprt1, Hsd17b11, Hsd17b12, Hsd17b4,
Hsd17b7, Hsdl2, Hsp90aa1, Hspa9, Hspb8, Hspd1, Hspe1, Hycc2, Iars2, Idh3a, Idh3b, Idh3g, Idua, Ifi44, Ifit1, Ifrd1, Igbp1, Igfbp7, Il13ra2, Il15ra, Immt, Imp4, Impa2, Ipo9, Iqgap1,
Iqsec1, Irf7, Irs2, Isca1, Isca2, Isg15, Isoc1, Itga6, Itih5, Itpa, Itpk1, Itpka, Ivns1abp, Jade1, Jagn1, Jpt1, Kcmf1, Kcnk3, Kdg4, Kdm3a, Kitl, Klb, Klhl25, Kpnb1, Krt36,
Krt79, L3hypdh, Larp1b, Las1l, Ldha, Ldhb, Dld, Leng1, Letm1, Letmd1, Lgals3, Lias, Limk1, Lims2, Lipa, Lipe, Lman2, LOC100048117, LOC100504784, LOC100505088, Lonp2, Lpcat3, Lpgat1, Lpin1, Lrig1,
Lrpprc, Lrrc59, Lrrfip1, Lsm1, Lsm7, Lss, Ltc4s, Lysmd3, Maip1, Maoa, Map2k7, MARC2, Marchf5, Mbnl3, Mcl1, Mcrip2, Mdh1, Mdh2, Med29, Metap1, Mettl9, Mff, Mfge8, Mfsd8, Mgarp,
Mgll, Mgmt, Mgst2, Mgst3, Micos10, Micos13, Mif, Miga2, Mindy1, Mitd1, Mix23, Mkks, Mkln1, Mknk2, Mlf2, Mlycd, Mmadhc, Mmd, Mocs2, Mospd1, Mpc1, Mpc2, Mpdu1, Mrap, Mrm3,
Mroh1, Mrpl1, Mrpl11, Mrpl12, Mrpl15, Mrpl18, Mrpl19, Mrpl20, Mrpl22, Mrpl28, Mrpl3, Mrpl30, Mrpl33, Mrpl34, Mrpl35, Mrpl37, Mrpl39, Mrpl4, Mrpl40, Mrpl42, Mrpl44, Mrpl45, Mrpl46, Mrpl47, Mrpl48,
Mrpl50, Mrpl51, Mrpl52, Mrpl55, Mrpl58, Mrpl9, Mrps11, Mrps16, Mrps18b, Mrps2, Mrps22, Mrps23, Mrps30, Mrps33, Mrps35, Mrps5, Mrps6, Mrps9, Msra, Mt1, Mtch2, Mtdh, Mtf1, Mtfp1, Mtif2,
Mtmr3, Mtor, Mtres1, Mtx2, Mul1, Mvd, Mycbp, Naa10, Naa35, Nabp1, Nadk, Nap1l1, Nap1l4, Nars1, Nbr1, Ncbp2as2, Ncoa4-ps, Ndc1, Ndrg1, Ndrg2, Ndufa10, Ndufa11, Ndufa12, Ndufa13, Ndufa2,
Ndufa3, Ndufa5, Ndufa6, Ndufa7, Ndufa8, Ndufa9, Ndufab1, Ndufaf1, Ndufaf4, Ndufb1, Ndufb10, Ndufb11, Ndufb2, Ndufb3, Ndufb4c, Ndufb5, Ndufb6, Ndufb7, Ndufb9, Ndufc1, Ndufc2, Ndufs1, Ndufs2, Ndufs3, Ndufs5,
Ndufs6, Ndufs7, Ndufs8, Ndufv1, Ndufv2, Ndufv3, Nectin2, Nedd4l, Nek6, Nepn, Nfe2l3, Nfs1, Nfyc, Nipsnap1, Nln, Nmd3, Nme1, Nmnat1, Nmt2, Noct, Arc, Nol3, Nos3, Nrg4, Nt5c2, Ntn1,
Nudt13, Nudt5, Nudt7, Nudt9, Nup54, Nus1, Oas1a, Oaz1-ps, Ogdh, Olr1, Orc6, Ormdl3, Osbpl11, Osbpl9, Otud6b, Oxnad1, Oxsm, Pak1ip1, Palmd, Pals2, Pam16, Pank1, Paqr4, Pck1, Pcmtd1,
Pcsk4, Pcyox1, Pde1b, Pde4dip, Pdgfc, Pdha1, Pdhb, Pdk1, Pdk2, Pdk4, Pdpk1, Pdss1, Pebp1, Pef1, Pex13, Pex14, Pex16, Pex19, Pex3, Pex5, Pex6, Pfkfb1, Pfkfb3, Pfkl, Pfkp,
Pgam1, Pgap2, Pgd, Pgk1, Pgm2, Pgp, Pgrmc2, Phb1, Phb2, Picalm, Pigq, Pim3, Pitpnb, Pitpnm1, Pkm, Pkp2, Pla2g12a, Pla2g15, Pla2g6, Plbd1, Plekhf2, Plin2, Plin5, Plpp2, Pltp,
Plxdc2, Pmm1, Pmpcb, Pmvk, Pnkd, Pnpla2, Pnpla8, Polr1c, Polr1d, Rbp7, Polr2g, Pop5, Popdc3, Ppa1, Ppara, Ppargc1a, Ppargc1b, Ppcs, Ppdpf, Ppm1a, Ppm1m, Ppp1r15b, Ppp1r1a, Ppp2r2d, Ppp2r5a, Pradc1,
Prc1, Prdx1, Prdx3, Prdx6, Prelid1, Prelid3b, Mbp, Prkci, Prkrip1, Prl2c4, Prlr, Prune1, Prxl2a, Psma1, Psma5, Psma6, Psmb3, Psmb5, Psmb7, Psmd11, Psmd13, Psmd4, Psmd6, Psme2, Ptcd2,
Ptcd3, Ptdss2, Ptges, Ptges2, Ptgr2, Ptp4a1, Ptpn11, Pttg1, Pvr, Pwp2, Pxmp4, Tns1, Qdpr, Qki, Qsox1, Rab1b, Rab5c, Rab5if, Rab9, Rabggtb, Rap1gap, Rarres2, Rbpms, Rdh13, Reep6,
Retsat, Rgcc, Rgs17, Ripk2, Cck, Rmc1, Rmdn1, Rmdn3, Rnf11, Rnf141, Rnf4, Rpia, Rps6ka3, Rrbp1, Rrm1, Rrm2, Rsad2, Rsbn1, Rtca, Rtf2, Rtn3, Rtn4, Rtp4, Ruvbl2, Rwdd4a, S100a1,
S100a13, S100a4, Safb, Samm50, Sap18b, Sap30, Saraf, Sav1, Sc5d, Cd36, Scarb1, Sdha, Sdhaf2, Sdhaf4, Sdhb, Sdhc, Sdhd, Selenbp1, Sema3c, Sema3e, Sephs2, Serhl, Serpinb9, Serpinb9g, Serpinb9h, Sf3a3,
Sf3b6, Sfxn1, Sgms1, Sgta, Sgtb, Sh2b2, Sh3bgrl2, Sh3glb1, Sh3glb2, Slc16a1, Slc1a5, Slc20a2, Slc22a5, Slc24a3, Slc25a11, Slc25a20, Slc25a22, Slc25a26, Slc25a33, Slc25a39, Slc25a4, Slc25a44, Slc25a45, Slc25a46, Slc25a5,
Slc25a51, Slc27a1, Slc27a4, Slc35a3, Slc35a4, Slc3a2, Slc41a3, Slc4a4, Slc4a7, Slco2a1, Slirp, Smim10l1, Sncb, Snrk, Snrnp27, Snrnp48, Snrpa, Snrpa1, Snx10, Acat2, Socs6, Sod1, Sod2, Sorbs1, Sox11,
Spc25, Spg21, Spin4, Sprr1a, Sprtn, Sptlc2, Srxn1, Ss18l2, St13, St3gal6, St7, Stambpl1, Stat1, Stau2, Steap4, Stk16, Stmp1, Stom, Stoml2, Stxbp2, Sucla2, Suclg1, Sugp2, Supv3l1, Syap1,
Sypl1, Taf1d, Taldo1, Tbc1d20, Tbrg4, Me1, Tcf25, Tdrp, Tepsin, Tfg, Tfrc, Tgm2, Tgoln1, Tgoln2, Tgtp2, Thbd, Thoc6, Thrap3, Thumpd3, Timcc, Timm10, Timm13, Timm17a, Timm22, Timm23,
Timm44, Timm50, Timm8a1, Timm8b, Timm9, Tiparp, Tlcd2, Tle1, Tm9sf4, Tmed5, Tmem106a, Tmem11, Tmem120b, Tmem131, Tmem135, Tmem140, Tmem147, Tmem161a, Tmem242, Tmem33, Tmem38b, Tmem41a, Tmem41b, Tmem45b, Tmem60,
Tmigd1, Tmx2, Tnfaip8, Tomm22, Tomm40, Tomm5, Tomm7, Tomm70a, Tox4, Tpi1, Trabd, Trappc5, Trf, Trim25, Trpc7, Tsc22d1, Tshr, Tspan12, Tspan15, Tspan7, Ttc1, Tuba4a, Tubb4b, Tusc2, Txlng,
Txn2, Txnip, Tysnd1, Uba3, Uba5, Ubac1, Ubap1, Ubd, Ube2f, Ube2i, Ube3a, Ubqln1, Uchl4, Uck1, Ucp1, Ufsp2, Ugdh, Ulk2, Umps, Unc119, Uqcc1, Uqcr10, Uqcr11, Uqcrb, Uqcrc1,
Uqcrc2, Uqcrfs1, Uqcrh, Uqcrq, Usp18, Usp24, Usp38, Vamp3, Vdac1, Vegfa, Vegfb, Vldlr, Vps26a, Vwa8, W45978, Wee1, Wwtr1, Xiap, Rad51, Ybx3, Yipf7, Ythdf2, Ywhab, Ywhaq, Zap70,
Zbp1, Zdhhc7, Zfand2a, Zfand5, Zfand6, Zfp106, Zfp219, Zfp386, Zfp703, Zfyve21, Znhit3, Znrd2, Zwint
